MECOM OE MOUSE GSE34729 CREEDSID GENE 1428
Mus musculus, Enrichr library TF Perturbations Followed by Expression

Study: GSE34729
Set type: genes differentially expressed after knockdown, knockout, mutation or overexpression of the named gene
Resource: http://www.ncbi.nlm.nih.gov/geo/

Up-regulated or higher (255):
Abcc3, Acot1, Acox2, Actr3b, Adam33, Adcy4, Adcy6, Adgrd1, Adh7, Adra2b, Agtr1a, Aif1, Ak7, Aldh1a1, Amigo2, Ankrd35, Aox1, Apbb1, Apoe, Apof, Aqp1, Arg2, Arhgef5, Arl6, Arrdc3,
B4galt4, Bcl6, Bcl6b, Best1, Bex4, Bik, C2, Calhm6, Calml4, Cbx7, Ccdc184, Cd300lg, Cdcp1, Cdk14, Cdkn1c, Cdkn2a, Celf5, Cerkl, Chac2, CKMT1A, Clca1, Cldn4, Cldn6, Cldn7, Clu,
Cnksr1, Col16a1, Col4a5, Cp, Cracr2b, Crb3, Ctnnal1, Cxadr, Cyp2s1, Cyp4x1, Dennd2b, Dsc2, Dsp, Ecm1, Efnb1, Elmo3, Enkur, Eno2, Enpp5, Epcam, Epha8, Ephx2, Eppk1, Eps8l2, Esrp1,
Exoc3l4, F2rl1, Fam110c, Fam131a, Fbxo2, Fgd5, Fhip1a, Fn1, Foxa3, Fstl1, Ftx, Fut2, Gata3, Gbp2, Gbx2, Gipc2, Gjb2, Glis3, Gpc4, Gpr4, Gprc5c, Grb7, Grhl3, Gsdmc, Gxylt2,
Hacd4, Hes1, Hes7, Hmces, Hmgn3, Hnmt, Hsbp1l1, Hsd11b2, Hspa12b, Ifit1, Ifit2, Ifit3, Ifnlr1, Il15, Il18, Il18bp, Irf6, Itgb4, Itpr3, Kcp, Kel, Klf12, Krt18, Krt76, Ldhb,
Lrrc34, Lyve1, Mageh1, Map1a, Mapre3, Mmp2, Mmp9, Pfn2, Mpp2, Mpz, Mpzl1, Mpzl2, Mst1r, MT2A, Muc1, Mxra7, Myct1, Myh14, N4bp3, Naaa, Nap1l3, Naprt, Nek5, Notch3, Nrarp,
Nrn1, Nrtn, Ntf5, Nyap1, Oas2, Ocln, Olfm2, Ooep, Ovol2, Pabpc1l, Pacsin1, Panx2, Paqr4, Paqr9, Parm1, Pcolce2, Pde9a, Pdgfb, Pdk4, Pdzk1ip1, Pir, Pla2g4c, Plek2, Plpp1, Pls1,
Plvap, Ppbp, Ppm1j, Prg4, Ptcra, Ptges, Ptpn14, Pygm, Qpct, Rab13, Rai2, Rbpms2, Rgl3, Rhbdf1, Rhoc, Rilp, Rimkla, Rprm, Rsad2, Rsph9, Rtkn, Rtp4, Sall2, Sel1l3, Septin4,
Serp2, Serpinb5, Spic, Sfxn5, Sh3bgrl2, Shank3, Shisa4, Slc11a1, Slc16a2, Slc16a9, Slc18b1, Slc34a3, Slc40a1, Slc43a1, Slc44a4, Slc4a1, Slc67a1, Slc6a3, Smagp, Snca, Sowaha, Spib, Spire2, Sprr1a, Styk1,
Susd2, Tcfl5, Tead2, Tek, Tex15, Tie1, Tm6sf2, Tmem151a, Tmem37, Tnnc1, Tppp3, Trim10, Trim47, Triqk, Trpc6, Tspan8, Ttll7, Tubb1, Tulp1, Uba7, Ube2l6, Unc5cl, Vegfd, Vnn1, Vnn3,
Vps37d, Wnk4, Wscd2, Ypel4, Zfhx3

Down-regulated or lower (224):
Abtb2, Adam19, Adamts20, Adgre1, Adgrg3, Adora2b, Adora3, Adtrp, Afg2b, Prg3, Aldh1l2, Alox5ap, Angptl6, Anxa3, Aqp8, Arg1, Asf1b, Atp8b4, Aurkb, Bcat1, Bcl2, Bub1, C5ar1, Camp, Ccl17,
Ccl2, Ccl3, Ccl4, Ccn6, Ccr1, Ccr2, Cd244a, Cd300lb, Cd300ld, Cd33, Cd34, Cd3e, Cd86, Cdc42ep2, Cdca7, Cdh17, Cdk6, Cenpi, Cldn11, Clnk, Clspn, Cma1, Cmtm3, Cotl1, Cpa3,
Crisp1, Crispld2, Crtac1, CSF2RBP1, Csrp3, Cst7, Cth, Ctsg, Ddah1, Depdc1b, Dntt, Dscc1, Dtx4, Dusp6, Egr2, Elane, Emilin2, Epx, Esco2, Esm1, Espl1, Etv5, F13a1, F2rl2, F7,
Fancb, Fcgr2b, Fcgr4, Fignl1, Fpr1, Gab3, Gal, Gas7, Gemin4, Gins2, Gpr34, Gpr35, Gpr65, Gzma, Gzmb, Havcr2, Hdc, Hopx, Hsd11b1, Icos, Id2, Igfbp5, Iglc2, Il10, Il12a,
Il1a, Il1r2, Il1rl1, Il1rn, Il22, Il2ra, Il31ra, Il4, Il5, Il7r, Itgal, Itgax, Itgb2, Itk, Jchain, KIF4A, Klrd1, Kmo, Kntc1, Lig1, Lin28a, Lipg, Loxl2, Lpl, Ltf,
Ly86, Lyar, Mad2l1, Mcemp1, Mcm2, Mcm3, Mcm7, Hgf, Mgam, Mir17hg, Mmp12, Mmp13, Mmp8, Mpo, Ms4a3, Muc13, Mylk3, Mzb1, Ncapg2, Neil3, Nkg7, Nlrp6, Myc, Nop56, Nr2f6,
Nucb2, Nuf2, Nup85, Ocstamp, Oit3, Olr1, Oosp2, Orm1, P2rx3, P2ry14, P2ry6, Pbk, Pcdh7, Pcsk9, Pdcd1, Pdpn, Pilra, Pla2g7, Plaur, Ccn3, Pole, Pou2af1, Pram1, Prg2, Prom1,
Ptger2, Ptger3, Pxdc1, Rab33a, Rab44, Rad51ap1, Ramp3, Rem2, Rgs1, S1pr3, Scin, Sec16b, Sell, Sla, Serpinb2, Sgo1, Shcbp1, Shisa2, SIGLEC5, Slc22a3, Slc24a3, Slc41a2, Slc45a3, Slpi, Smc2,
Xdh, Spc24, Srm, Stil, Sucnr1, Sv2c, Syne3, Tdrd5, Tespa1, Tfpi2, Tgm2, Tifab, Tipin, Tk1, Tlr7, Tnfrsf9, Tnfsf14, Tph1, Trem1, Treml1, Txk, Ube2t, Wdr89, Rad51
